Gene set: ROCK2 knockdown 96h A549
Species: Homo sapiens
Database: Enrichr library L1000 Kinase and GPCR Perturbations
Set type: genes differentially expressed after knockdown, knockout, mutation or overexpression of the named gene
Resource: https://clue.io/

Up-regulated or higher (300):
LINC00474, RETREG2, ATG4A, LCAT, GPR75, TCL6, ELK4, NOS2, RBM10, TRPC1, CNDP2, PLPPR2, REEP2, PODXL2, MMP16, CFAP410, PKNOX2, EPHA3, DCAKD, HUS1, GSR, EDA2R, DRG2, PHLDB1, SLC66A1,
MAPRE3, LATS1, CSF2, H1-6, GPRIN2, PFN1, STK24, DTX2P1-UPK3BP1-PMS2P11, TEDAR, PRKAR1B, HMCES, APBA1, PAFAH1B2, ABCG2, AAK1, GRIP2, LGR4, PER2, SLC8A1, MYCBP, RPS6KB1, HNF1A, PDE1C, TLL2, IPO8,
PPP2R5B, TSGA10, MSH3, LIMK1, URB1, STARD5, AP3B1, SMG5, ASMT, ARHGAP35, STAM2, AP1B1, ETFB, TRAV8-3, MECP2, GOSR2, MCF2, CISD1, CIITA, CCDC106, SP100, ZNF460, ADCK2, HCG4, CAT,
IL36R, RHOD, BTN1A1, EVI5, GAB1, CFAP298, TBC1D22A, B3GAT3, HMHB1, PCDH9, PCYT1A, ENTREP2, TCF25, BTRC, INPP1, TJP1, FETUB, LRRC36, RABEP2, PIN1P1, KCNA5, SLC22A14, CNGB3, OGG1, ZNF813,
SNHG14, ITGB3, COL9A1, IFT54, PTPRS, SPACA9, MAP3K11, KCNA2, ADARB2, REXO4, ICAM1, CRYBA1, EPS8L1, MCPH1, ARSB, ST14, LOC100093698, ABCD1, RCAN3, BFSP2, ATPAF2, PRAF2, BCO1, CAMK2B, NF2,
TRIM10, ANKS1B, OSBPL10, CCNK, SGSH, PCSK7, ZNF350, VPS53, ARHGAP1, N4BP2L1, SLC35D1, PCDHA2, COX6C, ATXN2, CCDC85B, TGFA, IVD, COLEC10, CC2D1A, EPCIP, TMEM222, ACR, ZHX3, RPS28, EML3,
NDUFA10, NIPAL3, SLC30A4, PARD6B, ZNF549, GPR35, ATF7IP2, SGK2, MYO1B, ZNF155, ANKMY1, NENF, LPAL2, SHPK, AKAP10, CEBPA, PPP4R2, ANKH, CLN5, B3GNT3, PTPRA, EXOC7, EMC1, CDS1, PHEX,
KIF3C, APC2, KRT37, GPR31, MARK2, IFNAR2, KCNC3, CHST10, INSL5, ALOX15, COL11A2, EPN3, B3GNT1, PRMT2, CDK20, CNNM4, CEP104, DCAF7, PRDM2, RAB3GAP2, ZNF385D, CPLANE1, AHCYL2, CYP2U1, DNAJB12,
CD44, TNFRSF4, BAZ2A, ZNF79, PFKL, SDHB, TAOK3, PNLIPRP2, SLC15A1, SEMA3D, CHM, GIGYF2, INPP5D, FLJ13224, LOC100130331, GDF11, RNF170, ATF7, DHDDS, CRTC1, XPNPEP1, ZFTRAF1, HOXA2, DSTYK, C1orf116,
PAFAH2, VPS37A, HGFAC, ZNF484, SCN7A, MR1, POLR1C, ALPG, AP4E1, OR12D2, LIMD1, TAF13, HCRT, DPY19L1P1, FCGR1A, ALX4, NR1I2, MTMR1, TTC12, PTPN18, SULT1A2, PTDSS2, MYB, ZER1, SOX5,
MTDH, CDH8, OTUB1, HNF4G, TBX19, ADAM18, MCM3AP, COX8A, MVB12B, GLYR1, F2RL2, PKP3, CLTC, LOC145678, TNPO2, ACAD10, ZNF613, NDUFS8, PSEN2, LUZP2, DOCK5, RAB6B, BRD4, EIF4G3, NDUFB7,
SLC17A4, NRP1, GRIK1, ZNF614, PML, SEMA4G, GDNF, INSL6, GPR50, TAOK2, NRXN3, VILL, BAIAP2, POLR2L, PSKH1, OR2F1, EPB41L4A, BBLN, CADM4, GPR153, CHRNA6, NCOA2, TECTA, PTPN1, FAT1

Down-regulated or lower (300):
ABHD6, ABT1, ACTL7B, ADAM30, AGAP2, AKAP3, ALOX12P2, AMBN, AMELX, ANP32CP, AQP2, ARMCX4, ASIC3, ATP1B4, ATP6AP2, ATRAID, AURKA, AURKB, BLMH, BLVRA, BNIP3L, BRCA2, CABP5, CACNA1E, CACNA1I,
CAMK4, CCHCR1, CCIN, CCNB1, CDADC1, CDC23, CENPF, CENPO, CEP135, CEP152, CEP250, CHAF1A, CHRD, CHRNB4, CHRND, CHTOP, CNGB1, CNKSR2, CNOT9, COQ8B, CPNE3, CRACDL, CRHR2, CRISP1, CSNK1G1,
DCAF15, DCC, DDR1-DT, DDX28, DELEC1, DHX15, DHX16, DKFZP547G183, DLX4, DMC1, DOC2A, DOT1L, DPH2, DPYSL2, DRD4, DRICH1, DSCC1, DTX3, DUSP21, E2F1, EDDM3B, EEF1A1, EFNA2, EPM2A, ERCC4,
ETV3, FAM182B, FAM215A, FAM224A, FANCA, FFAR2, FIRRM, FOXD2, FOXD3, FOXE3, FOXH1, FRMD1, FSHR, GABRQ, GABRR2, GAPDH, GARNL3, GDF9, GJA8, GPATCH4, GPR157, GPR25, GPR32, GRK1, GSN-AS1,
GUCA1B, H1-3, H3C1, H4C2, HAND2, HCG4B, HESX1, HEXA-AS1, HEYL, HIC1, HMG20B, HMGN4, HNRNPA3P1, HOXC11, HOXD12, HR44, HTR1A, HTR4, IFNA1, IFNA2, IL12A, IL23A, IQCH, IST1, KCNB2,
KCNH1, KCNJ4, KCNQ4, KDM4D, KHDC4, KIAA0509, KIAA1614, KIF24, KISS1, KLHL35, KNL1, KRT36, LENEP, LOC100131825, LOC100506571, LY6G6E, MAGEB4, MAGEC3, MAP2K7, MAP7D3, MAPK4, MATR3, MBD2, MLN, MMP27,
MORC1, MRPS16, MTO1, MYH15, MYO3A, MYO7B, MYO9B, NACA, NACA2, NAG18, NCAPG, NCLN, NDUFAF5, NECTIN1, NELFE, NEUROG3, NFKB2, NFKBIB, NIN, NOL10, NUP214, NUP54, NYX, OR2W1, OR3A1,
OR3A2, OR7C1, PAX1, PCNP, PDE4A, PDE6A, PDX1, PGAM1, PIAS4, PITPNM3, PLSCR2, PMFBP1, PNISR, POLG, POLI, POLR2H, POU2F2, POU6F2, PPIA, PRICKLE3, PRKCG, PRKN, PRM2, PRPS1L1, PSMB1,
PSPN, PTPRR, QPCTL, RAB40A, RAD51, RBFA, RBL1, RBM19, RBMY2FP, RGR, RGS7, RGSL1, RNF25, RNF8, ROCK1, RPL14, RPL17, RPL19, RPL21, RPL23A, RPL24, RPL27, RPL32, RPL41, RPL5,
RPL9, RPLP0, RPS10, RPS12, RPS13, RPS14, RPS15A, RPS16, RPS18, RPS2, RPS23, RPS24, RPS27, RPS29, RPS2P45, RPS3A, RPS4X, RPS6, RPSA, S1PR2, SAA3P, SBNO1, SENP5, SENP6, SETDB1,
SHH, SIRT1, SLC18A3, SLC19A4P, SLC30A3, SLC34A1, SLC6A2, SLITRK2, SMAD9, SMIM8, SNN, SOX1, SOX14, SPACA1, SPAG5, SPATA1, SPINT3, SYNGR4, TAF1C, TAFAZZIN, TAS2R8, TBX1, TEF, THPO, TLX2,
TMED10, TMOD2, TNP2, TOP2A, TOP3B, TPSD1, TRAIP, TRMT9B, TRPC7, TTC4, TULP2, UBE2C, UCP3, UNC5B, USP22, USP49, VPS26A, WNT3, WNT6, WRAP53, XCR1, ZC3H7B, ZCCHC4, ZFC3H1, ZNF407
